Experiment: NR1D2
Organism: Homo sapiens
Source: ChEA3 benchmark signatures
Content: genes that change after knockdown of a transcription factor in a lymphoblastoid line

Genes (600):
AAR2, ABCD3, ABCF1, ABHD12, ABHD6, ACADVL, ACOX1, ACP4, ACSL4, ACTG1, ACVR1B, ADAT3, ADCK1, ADGRE2, ADHFE1, ADISSP, ADSS2, AKIP1, ALG6, ANGEL2, ANKRD10, ANKRD19P, ANXA1, ANXA5, ANXA7,
AP1S1, AP2S1, AP3M2, APOL1, ARF1, ARF4, ARGLU1, ARK2N, ARL16, ARL2BP, ARSA, ASB16, ASNS, ATP6V0E2, ATP6V1H, ATP8B4, ATXN2L, B3GALNT1, B4GALNT4, B4GALT7, BABAM1, BAMBI, BANK1, BBLN, BCL2L13,
BCL2L2, BEND4, BEX4, BICD2, BLK, BLVRA, BMP2, BMS1, BTF3, BTN2A2, C1orf174, C8orf58, CACNB4, CAMK1, CAPZA2, CARD8, CARF, CBY3, CCDC102A, CCDC14, CCDC51, CCDC86, CCDC92, CCNYL1, CD79B,
CDCP1, CDK1, CEL, CFDP1, CHAF1A, CHD6, CHRNB4, CIAO3, CKS1B, CLTA, CMC2, CMTM7, CMTR2, CNN3, CNOT4, CNOT6L, CNOT8, COG4, COMMD1, COPB1, COPS6, COPS8, COQ6, CRK, CRYM,
CSDE1, CTNS, CTSS, CWF19L1, CYB5R1, CYFIP1, CYP20A1, CYSTM1, CYTH2, DCAF15, DCAF17, DCAF4, DCTN2, DDRGK1, DENR, DHRS7B, DHX32, DHX38, DLST, DLX1, DNAAF2, DNAJC13, DOK4, DONSON, E2F1,
EDRF1, EEF1AKMT1, EGOT, EID1, EIF4EBP2, EIF4ENIF1, EIF5A, EML3, ENTREP3, EPB41L3, EPN1, ERAL1, ETFRF1, EVI5L, EXOSC6, EXT2, FADS2, FAIM, FAM13B, FAM168B, FAM53C, FANCB, FAT1, FBH1, FBXL17,
FCER2, FCF1, FEZ2, FGF11, FGGY, FHL2, FHOD1, FKBP1A, FKBP2, FOSL1, FOXA3, FOXJ3, FOXO4, FOXRED1, FTL, GALC, GAPT, GATB, GEMIN2, GEMIN8, GGH, GIPC3, GLE1, GLT8D1, GOT2,
GPER1, GPHN, GPR137, GPR65, GRN, GRPEL1, GTF2E2, GUF1, GUSBP2, GZF1, HAPSTR1, HARS1, HAUS8, HCN4, HCP5, HDGF, HDHD3, HIGD2A, HLA-DRA, HLA-E, HNF1B, HNRNPUL1, HOXB2, HOXD3, HSBP1,
HSF1, HSPD1, IFFO1, IFI27L1, IFNAR1, IGFBPL1, IKZF4, IMMP2L, IMPA2, INO80E, INSM1, INTS15, IRF8, ISOC2, JADE2, KANSL3, KARS1, KAT6A, KBTBD8, KIAA1671, KLHDC2, KLHL12, KLHL42, KLK1, KNTC1,
KRAS, KRTCAP2, L3MBTL4, LAMP5, LCLAT1, LCMT1, LCMT2, LEF1, LETMD1, LHPP, LIG1, LIG4, LILRB2, LINC00467, LINC02900, LMAN2, LOC100506548, LRIG2, LRRC56, LRRC8D, LSG1, LSM10, LYLDT1, LYPLA2, LYSMD4,
MAD2L1BP, MAEA, MAN1B1, MAP2K2, MAPKAP1, MAPKAPK3, MARCHF2, MARCHF7, MBOAT7, MCF2L2, MCM3, MDC1, MDFIC, MED1, MED29, MFAP3, MFHAS1, MIB2, MIR17HG, MKNK2, MLLT10, MMAB, MMP7, MOK, MPZL1,
MRPL2, MRPL37, MRPL45, MSH2, MTFR1L, MTR, MYADM, MYOM2, MZF1, NAA60, NAB1, NAGLU, NANOS3, NANS, NAT14, NBAS, NCEH1, NCLN, NCOA5, NDRG4, NDUFAF5, NDUFB6, NDUFS3, NEDD8, NHLRC3,
NINJ2, NKRF, NMNAT1, NOA1, NOP14, NR1D2, NRARP, NUDT16L1, NUDT2, NUFIP2, NUP160, NUP50, OBI1, OCEL1, OGDH, OPA3, OSBPL3, OSER1, OTULIN, OXR1, P3H2, P4HA2, PABPC1L, PABPC4, PAK4,
PANK4, PANX1, PAQR4, PARD6A, PARD6G, PARG, PARP11, PARPBP, PARVB, PBDC1, PCGF2, PCK2, PCNX3, PDCD2L, PDLIM5, PELI1, PES1, PGGT1B, PHF1, PHIP, PIK3CD, PIK3IP1, PLA1A, PLP1, PLP2,
PLPP3, PLXNA1, PMF1, PMM1, PMVK, PNO1, POGLUT3, POLDIP3, POLR1G, POLR2G, POMT2, PPIE, PPM1D, PPM1M, PPP1R13B, PPP1R8, PPP2CA, PPP2R1A, PRAF2, PRKAR1A, PRKCQ, PRKCSH, PRKX, PRMT3, PRXL2C,
PSMC3, PSMD7, PTGES2, PTGES3L-AARSD1, PTK2, PTPN7, PTRHD1, PUM2, PURA, PUS3, RAB33A, RAB38, RACK1, RAD51C, RAD9A, RAF1, RARS1, RARS2, RASSF2, RBM27, RBM39, RFNG, RGMA, RHBDF2, RHOF,
RIMOC1, RIPK2, RLF, RMDN1, RNASEL, RNF103, RNF121, RNF122, RNF123, RNF14, RNF168, RNF216, RNF4, RNFT2, RNPEP, RPL13, RPL17, RPL18A, RPL29P2, RPL34, RPL35, RPL37, RPL5, RPP25L, RPS16,
RPS27, RPS6KB1, RRAS, RTL10, RUNX1, S100A6, SCAF11, SCAPER, SCYL2, SCYL3, SDE2, SDF4, SEC14L1, SEC22A, SEC61A1, SEMA5A, SENP1, SEPHS2, SEPTIN1, SF3B5, SGO2, SGPP2, SH2D1A, SH3BP2, SHARPIN,
SIGIRR, SIK1, SIK3, SIPA1L3, SIT1, SLA, SLC12A2-DT, SLC16A10, SLC25A15, SLC25A44, SLC29A1, SLC30A7, SLC35B3, SLC35D2, SLC43A3, SLC4A1AP, SLC9A3-OT1, SLC9D1, SLFN11, SMAP2, SMCR5, SMG5, SMO, SNAP47, SNHG1,
SNORA3B, SNORA50C, SNORD30, SNX30, SPATA7, SPDYE7P, SPEM2, SRRD, SS18L1, SSBP3, SSH2, SSU72, STAT2, STAT5A, STAU2-AS1, STK24, STK36, STX8, SUCLG1, SUCLG2, SUMO2, SUOX, SUPT5H, SUPV3L1, SUSD6,
SUZ12, SYS1, TANGO2, TANGO6, TAPT1-AS1, TBC1D10C, TBC1D14, TBC1D22B, TBC1D25, TCEAL1, TCFL5, TEX10, THOC5, TIA1, TIAL1, TIGD6, TIMM44, TIPE3, TLR4, TM7SF2, TMEM167A, TMEM186, TMOD3, TMUB1, TMUB2,
TMX3, TNFRSF10B, TNIP1, TOMM34, TP53RK, TP53TG1, TRAF3, TRAPPC1, TRAPPC3, TRAPPC5, TRIM24, TRIM26, TRIP10, TSFM, TSPYL1, TSSC4, TUBG1, TYMS, UBA52, UBAC1, UBE2C, UBE2Q1, UBE2T, UBL7, UBP1,
UBQLN1, UNQ6494, UPF1, UPF3B, UQCR10, URGCP, UROS, USH1G, UVRAG, VHL, VLDLR, VPS37B, WDR91, XPO6, YPEL3, ZBED5, ZBTB33, ZBTB4, ZCCHC17, ZCRB1, ZDHHC16, ZDHHC9, ZFAND2A, ZFP36L1, ZFP91,
ZFYVE21, ZFYVE27, ZHX3, ZNF124, ZNF189, ZNF25, ZNF329, ZNF385C, ZNF436, ZNF544, ZNF548, ZNF559, ZNF581, ZNF586, ZNF670, ZNF691, ZNF784, ZNF804A, ZNF821, ZNF827, ZNF84, ZSCAN31, ZSWIM4, ZW10, ZZZ3
